Gene list: CPC006 HCC515 24H-cjd-fun-4-2-10.0
Species: Homo sapiens
Database: Enrichr library LINCS L1000 Chem Pert
Set type: genes differentially expressed after treatment with a drug or compound
Resource: https://clue.io/

Up-regulated or higher (25):
- ADAP1 (ArfGAP with dual PH domains 1)
- AKIRIN2-AS1
- AKR1A1 (aldo-keto reductase family 1 member A1)
- ALDOA (aldolase, fructose-bisphosphate A)
- ARHGEF17 (Rho guanine nucleotide exchange factor 17)
- ATP2B3 (ATPase plasma membrane Ca2+ transporting 3)
- CAST (calpastatin)
- CLIP1 (CAP-Gly domain containing linker protein 1)
- CNOT7 (CCR4-NOT transcription complex subunit 7)
- CYB561 (cytochrome b561)
- CYP1A2 (cytochrome P450 family 1 subfamily A member 2)
- EAF2 (ELL associated factor 2)
- ENDOU (endonuclease, poly(U) specific)
- EPHX2 (epoxide hydrolase 2)
- FSD1 (fibronectin type III and SPRY domain containing 1)
- IER3 (immediate early response 3)
- IL1R1 (interleukin 1 receptor type 1)
- ITGA10 (integrin subunit alpha 10)
- KAZALD1 (Kazal type serine peptidase inhibitor domain 1)
- KAZN (kazrin, periplakin interacting protein)
- KIF5B (kinesin family member 5B)
- MSX1 (msh homeobox 1)
- SNHG20 (small nucleolar RNA host gene 20)
- WASHC3 (WASH complex subunit 3)
- YME1L1 (YME1 like 1 ATPase)

Down-regulated or lower (20):
AKT1, APRT, ARL4C, ATXN1, CCDC25, CD53, CDKN2D, CEACAM5, CMAS, CYP2A7, DYNC2LI1, FGFR2, GUCY1B1, IDH3B, NR3C1, PRKACA, RAB27A, REX1BD, ZNF821, ZNF83
